# CPC008 HT29 6H-ncgc00184830-01-10.0

Organism: Homo sapiens
Source: Enrichr library LINCS L1000 Chem Pert
Set type: genes differentially expressed after treatment with a drug or compound
Resource: https://clue.io/

Up-regulated or higher (30):
- ADAMTS7 (ADAM metallopeptidase with thrombospondin type 1 motif 7)
- ALDH1A3 (aldehyde dehydrogenase 1 family member A3)
- ARHGAP19 (Rho GTPase activating protein 19)
- ATF7IP (activating transcription factor 7 interacting protein)
- BIN3 (bridging integrator 3)
- BIRC3 (baculoviral IAP repeat containing 3)
- C11orf71 (chromosome 11 open reading frame 71)
- C2CD2L (C2CD2 like)
- CCDC59 (coiled-coil domain containing 59)
- CCL17 (C-C motif chemokine ligand 17)
- CDK10 (cyclin dependent kinase 10)
- DCAF11 (DDB1 and CUL4 associated factor 11)
- DICER1 (dicer 1, ribonuclease III)
- ECEL1 (endothelin converting enzyme like 1)
- EMC8 (ER membrane protein complex subunit 8)
- ETF1 (eukaryotic translation termination factor 1)
- GRWD1 (glutamate rich WD repeat containing 1)
- GTF2E2 (general transcription factor IIE subunit 2)
- HTR3A (5-hydroxytryptamine receptor 3A)
- KCNMA1 (potassium calcium-activated channel subfamily M alpha 1)
- NFIB (nuclear factor I B)
- NSUN6 (NOP2/Sun RNA methyltransferase 6)
- PAGR1 (PAXIP1 associated glutamate rich protein 1)
- PRCP (prolylcarboxypeptidase)
- PRKCI (protein kinase C iota)
- PRPF18 (pre-mRNA processing factor 18)
- RADX (RPA1 related single stranded DNA binding protein, X-linked)
- RTN3 (reticulon 3)
- TGM2 (transglutaminase 2)
- ZNF821 (zinc finger protein 821)

Down-regulated or lower (72):
- ABCA5 (ATP binding cassette subfamily A member 5)
- ABCA6 (ATP binding cassette subfamily A member 6)
- ADCY2 (adenylate cyclase 2)
- AFF1 (ALF transcription elongation factor 1)
- AKR1B1 (aldo-keto reductase family 1 member B)
- AMDHD2 (amidohydrolase domain containing 2)
- ANGPTL2 (angiopoietin like 2)
- APEH (acylaminoacyl-peptide hydrolase)
- AQP1 (aquaporin 1 (Colton blood group))
- ARID5B (AT-rich interaction domain 5B)
- ARPC2 (actin related protein 2/3 complex subunit 2)
- ASMT (acetylserotonin O-methyltransferase)
- ATXN7L1 (ataxin 7 like 1)
- AURKA (aurora kinase A)
- BCR (BCR activator of RhoGEF and GTPase)
- C2 (complement C2)
- CARMIL1 (capping protein regulator and myosin 1 linker 1)
- CASKIN2 (CASK interacting protein 2)
- CCHCR1 (coiled-coil alpha-helical rod protein 1)
- CHIC2 (cysteine rich hydrophobic domain 2)
- CRX (cone-rod homeobox)
- CRYZ (crystallin zeta)
- CSTF2T (cleavage stimulation factor subunit 2 tau variant)
- CUL9 (cullin 9)
- CYLD (CYLD lysine 63 deubiquitinase)
- DDIT4 (DNA damage inducible transcript 4)
- DPF2 (double PHD fingers 2)
- EED (embryonic ectoderm development)
- EPHA3 (EPH receptor A3)
- FAM149B1 (family with sequence similarity 149 member B1)
- FBXO11 (F-box protein 11)
- FFAR2 (free fatty acid receptor 2)
- FKBP4 (FKBP prolyl isomerase 4)
- FRZB (frizzled related protein)
- FUT3 (fucosyltransferase 3 (Lewis blood group))
- GM2A (ganglioside GM2 activator)
- GNPDA1 (glucosamine-6-phosphate deaminase 1)
- HLTF (helicase like transcription factor)
- HSD17B11 (hydroxysteroid 17-beta dehydrogenase 11)
- ICAM1 (intercellular adhesion molecule 1)
- JADE2 (jade family PHD finger 2)
- JPT2 (Jupiter microtubule associated homolog 2)
- KLHL21 (kelch like family member 21)
- LPGAT1 (lysophosphatidylglycerol acyltransferase 1)
- METRN (meteorin, glial cell differentiation regulator)
- MISP (mitotic spindle positioning)
- MNAT1 (MNAT1 component of CDK activating kinase)
- NALF2 (NALCN channel auxiliary factor 2)
- NNT (nicotinamide nucleotide transhydrogenase)
- NPRL2 (NPR2 like, GATOR1 complex subunit)
- NUS1P3 (NUS1 pseudogene 3)
- NUSAP1 (nucleolar and spindle associated protein 1)
- PPP1R14B (protein phosphatase 1 regulatory inhibitor subunit 14B)
- PSMD10 (proteasome 26S subunit, non-ATPase 10)
- PSME2 (proteasome activator subunit 2)
- RECK (reversion inducing cysteine rich protein with kazal motifs)
- SESN1 (sestrin 1)
- SH3BP5 (SH3 domain binding protein 5)
- SMNDC1 (survival motor neuron domain containing 1)
- SOX11 (SRY-box transcription factor 11)
- STAT5B (signal transducer and activator of transcription 5B)
- TCERG1 (transcription elongation regulator 1)
- TMCO1 (transmembrane and coiled-coil domains 1)
- TP53BP1 (tumor protein p53 binding protein 1)
- USP14 (ubiquitin specific peptidase 14)
- USP6NL (USP6 N-terminal like)
- ZNF586 (zinc finger protein 586)
- ZNF783 (zinc finger protein 783)
- ZNF79 (zinc finger protein 79)
- ZNHIT2 (zinc finger HIT-type containing 2)
- ZNHIT3 (zinc finger HIT-type containing 3)
- ZNHIT6 (zinc finger HIT-type containing 6)
